Set: BRD-A93393712_-666_HT29_6.0_h_10.0_um
Species: Homo sapiens
Database: Harmonizome dataset LINCS L1000 CMAP Signatures of Differentially Expressed Genes for Small Molecules
Set type: small molecule perturbation
Association: gene-small molecule associations by differential expression of gene following small molecule perturbation
Measurement: gene expression by L1000 assay

Increased expression (56):
TXNRD1, SERPINA1, HK2, S100P, UPP1, SPRR2B, GCLM, AKR1C1, DNAJB1, KRT6A, PLIN2, NAMPT, CBR3, HSPA6, PHLDA1, HMOX1, SLC7A11, IMPA2, HBB, CD163, TRBC1, CD14, CEBPA, G0S2, G6PD,
SQSTM1, ADM, CDKN1A, 1060P11.3, AKR1C2, CLU, S100A12, RHOB, TRIM16, FCGR1BP, CCR1, NQO1, S100A2, MAFB, BAG3, CTSL, HSPA1A, ME1, CEBPD, PCOLCE2, FOSL1, SEH1L, PGD, MAFF, UGDH,
MUC5B, DIO2, TPD52L2, SFN, TACSTD2, HSPH1

Decreased expression (39):
- A2M (alpha-2-macroglobulin)
- ADD3 (adducin 3)
- APOD (apolipoprotein D)
- AREG (amphiregulin)
- BIK (BCL2 interacting killer)
- CD24 (CD24 molecule)
- CDH17 (cadherin 17)
- CLMN (calmin)
- ENPP2 (ectonucleotide pyrophosphatase/phosphodiesterase 2)
- FABP1 (fatty acid binding protein 1)
- FARP1 (FERM, ARH/RhoGEF and pleckstrin domain protein 1)
- FBLN1 (fibulin 1)
- HOXA5 (homeobox A5)
- HPGD (15-hydroxyprostaglandin dehydrogenase)
- IGHM (immunoglobulin heavy constant mu)
- JCHAIN (joining chain of multimeric IgA and IgM)
- KLF5 (KLF transcription factor 5)
- LGALS3BP (galectin 3 binding protein)
- MARCKS (myristoylated alanine rich protein kinase C substrate)
- MME (membrane metalloendopeptidase)
- NRIP1 (nuclear receptor interacting protein 1)
- PAPSS1 (3'-phosphoadenosine 5'-phosphosulfate synthase 1)
- PDCD4 (programmed cell death 4)
- PTGS2 (prostaglandin-endoperoxide synthase 2)
- RASGRP3 (RAS guanyl releasing protein 3)
- RGS13 (regulator of G protein signaling 13)
- RGS2 (regulator of G protein signaling 2)
- RUBCNL (rubicon like autophagy enhancer)
- SI (sucrase-isomaltase)
- SLC26A3 (solute carrier family 26 member 3)
- SOX4 (SRY-box transcription factor 4)
- SPINK1 (serine peptidase inhibitor Kazal type 1)
- SPON1 (spondin 1)
- SST (somatostatin)
- TFPI2 (tissue factor pathway inhibitor 2)
- TNS3 (tensin 3)
- TRIM2 (tripartite motif containing 2)
- UGT2B17 (UDP glucuronosyltransferase family 2 member B17)
- VTCN1 (V-set domain containing T cell activation inhibitor 1)
